Gene set: MED21
Species: Homo sapiens
Database: Harmonizome dataset CM4AI KOLF21J CRISPRi Gene Perturbation Atlas
Description: mediator complex subunit 21. This gene encodes a member of the mediator complex subunit 21 family. The encoded protein interacts with the human RNA polymerase II holoenzyme and is involved in transcriptional regulation of RNA polymerase II transcribed genes. A pseudogene of this gene is located on chromosome 8. Alternative splicing results in multiple transcript variants. [provided by RefSeq, Nov 2012] (NCBI Entrez Gene Database, 9412)
Set type: gene perturbation
Association: gene-gene perturbation associations by differential expression of gene A following perturbation of gene B
Measurement: gene expression by RNA-seq

Increased expression (350):
SLC5A8, UPB1, PZP, RASA4B, TRPC6, MICALL2, LIX1L, NME5, QRFPR, DCDC2, LRRC57, OR2J3, CACNA1I, SULT1A1, SPOCD1, XKR9, EML6, NBPF19, CDNF, LRRC8E, SLC26A6, A4GALT, OGDHL, ADHFE1, PPARG,
RSPH6A, SPINK6, XDH, POPDC1, THAP8, ADRB2, CRB2, ZFP57, PLXDC1, ZNF469, NAGS, TGFBI, IL2RA, RASSF9, BMP5, SULT6B1, CHD1L, ATG4A, OVCH2, ZNF879, HMX2, HARBI1, IL18R1, GPA33, ARSH,
ZNF764, RAMP1, DNAH2, B3GNT3, NAA11, ZNF233, SLC39A5, H2BC7, SLC5A11, SLC26A11, DRP2, KIAA0319, PER1, CCT6B, OR2AJ1, SH3RF2, TNS1, ZNF324, TRIM47, PHEX, LRRC63, OLFML2A, ASB15, SLC60A1, GBP6,
LINGO3, USP2, KY, SAPCD1, HPSE, HPS6, AHNAK2, ELOVL2, DPP4, FIMP1, SLC1A2, ACSL1, XKR7, SMTNL2, BAALC, ITPRID2, GGTA1, MAP2K5-DT, REELD1, LOC124902436, LOC124902694, SHLD3, RAMACL, H2BC26, C2orf92,
GCNA, FNDC11, H2BC17, H2BC14, IRAG1, ODAD4, SKIC2, CRYZL2P-SEC16B, PILRA, CFAP52, DTX3, KCNAB3, ZNF630, DSCAML1, WNT11, NXPE2, ZBTB17, PCDHB16, ERV3-1-ZNF117, TMEM229B, KRTDAP, MAMSTR, FER1L6, LHCGR, RIT2,
AGTR1, INAFM1, NHLRC1, PNPLA5, PNPLA7, STARD6, SAMD14, BLNK, RBM44, RBM43, CCR9, SLC12A1, RASAL3, MYOT, C1QTNF6, C1QTNF3, SCN7A, SMIM10L2A, ZNF776, PDE6A, GPBAR1, AK8, MAPT, BAG3, TMEM187,
CSPG4, HSPB2, LRRC19, MTCP1, ONECUT1, GABRQ, ALOX15B, DMRTA2, SUN2, FGF11, NPAS1, GHR, UBALD2, MTHFSD, CACFD1, ABCA13, GPER1, AP5B1, CHIT1, NFKB2, NRIP2, TEKT3, FAM209B, NDNF, CBX4,
SLC12A4, SATL1, FBP2, FHL3, SCX, OXSM, ICAM3, RGS11, IBA57, AKR1B15, PCP4, PMP2, SEC14L4, MBOAT4, APOM, HS3ST3A1, IL11, VWA7, PDCL2, FRRS1L, DXO, KCNJ10, FILIP1, WIF1, ADAMTS13,
PPP1R3G, ADAP1, MSMP, KCTD19, PADI6, ADRA2C, OTOGL, ANXA8, ZC3HAV1L, RCN3, BOC, DENND2C, CD36, SCTR, TTC39A, SHANK1, BCL6, SRCIN1, EIF3CL, EVI5L, SLC17A7, MAPK15, TESK1, KCTD18, DAPL1,
FERMT3, ANXA9, CLPSL2, ANKRD53, TRHR, MXD3, GLB1L2, RBBP8NL, FES, LRRC23, CLCNKB, REEP1, NPR3, CCDC74A, CHST3, PRIMA1, GRIP2, ICA1, SRRD, MEF2D, BCAM, PRRT2, ZNF239, ADORA2A, ARFIP1,
CCDC69, JMJD6, ZFAND2A, TMEM240, PHF19, SPRY3, DYRK1B, ZNF774, LOC102723564, TMED5, PPP1R18, TMEM87B, CCDC120, GPR108, TSC1, DONSON, MAPK3, ARAF, CYTL1, CYB5R1, SLC12A5, DNM1, RNF152, FAM86B1, CHP1,
STAM2, TMEM91, KDELR3, NRG1, CFAP300, C2orf42, MORC4, HEATR4, TMUB2, FHOD1, RGS3, TSPAN12, EPHB6, UQCC6, DIP2B, SAE1, LRP6, HSPG2, EOGT, HDGF, HECTD4, CAPS2, SNX30, PPP6C, ARK2N,
MPZL1, METTL14, SMARCAL1, RRAS, COPG1, TRIM5, USP10, ZC3H3, HBP1, LDHA, POLR2F, NF1, POLR2D, TMEM230, HPDL, KLF3, WBP2, RAPGEF4, HAUS8, AASS, CPNE3, HTT, FXYD2, DYNLT5, DGKA,
DYRK3, OPN1SW, SLC7A10, PCDHB2, TNMD, FADS2, PCDHGA8, PNMT, GABRA2, HDAC11, SIRT2, DDHD1, ZNF783, EEF1A2, KCNH5, AGPS, DYRK4, C5orf63, GNB2, KLHDC7A, FLAD1, SPAG9, VKORC1, RICTOR, ASL

Decreased expression (144):
- C17orf58 (chromosome 17 open reading frame 58)
- ZNF579 (zinc finger protein 579)
- DAZL (deleted in azoospermia like)
- ABHD6 (abhydrolase domain containing 6, acylglycerol lipase)
- WIPF1 (WAS/WASL interacting protein family member 1)
- EIF2B2 (eukaryotic translation initiation factor 2B subunit beta)
- EGLN1 (egl-9 family hypoxia inducible factor 1)
- CCDC7 (coiled-coil domain containing 7)
- COL21A1 (collagen type XXI alpha 1 chain)
- CPSF1 (cleavage and polyadenylation specific factor 1)
- ZNF74 (zinc finger protein 74)
- CD276 (CD276 molecule)
- SLC16A3 (solute carrier family 16 member 3)
- NANP (N-acetylneuraminic acid phosphatase)
- ACOX3 (acyl-CoA oxidase 3, pristanoyl)
- OSBPL7 (oxysterol binding protein like 7)
- EHD1 (EH domain containing 1)
- ZSCAN9 (zinc finger and SCAN domain containing 9)
- FDXR (ferredoxin reductase)
- ZDHHC1 (zDHHC palmitoyltransferase 1)
- DHRS4L2 (dehydrogenase/reductase 4 like 2)
- ATG9A (autophagy related 9A)
- FEZF1 (FEZ family zinc finger 1)
- PRSS35 (serine protease 35)
- TMEM74 (transmembrane protein 74)
- PLA2G15 (phospholipase A2 group XV)
- SELENBP1 (selenium binding protein 1)
- FRMPD3 (FERM and PDZ domain containing 3)
- D2HGDH (D-2-hydroxyglutarate dehydrogenase)
- WFDC10B (WAP four-disulfide core domain 10B)
- C19orf84 (chromosome 19 open reading frame 84)
- PAQR7 (progestin and adipoQ receptor family member 7)
- ENDOD1 (endonuclease domain containing 1)
- MORN3 (MORN repeat containing 3)
- NRN1L (neuritin 1 like)
- RNF6 (ring finger protein 6)
- DCLK2 (doublecortin like kinase 2)
- YOD1 (YOD1 deubiquitinase)
- PRMT8 (protein arginine methyltransferase 8)
- BRSK1 (BR serine/threonine kinase 1)
- SLC45A3 (solute carrier family 45 member 3)
- PBLD (phenazine biosynthesis like protein domain containing)
- PIWIL4 (piwi like RNA-mediated gene silencing 4)
- STARD8 (StAR related lipid transfer domain containing 8)
- CLVS1 (clavesin 1)
- GSG1L (GSG1 like)
- DAGLA (diacylglycerol lipase alpha)
- SPRYD3 (SPRY domain containing 3)
- KCNQ1 (potassium voltage-gated channel subfamily Q member 1)
- HTRA1 (HtrA serine peptidase 1)
- ADPRHL1 (ADP-ribosylhydrolase like 1)
- PSMB9 (proteasome 20S subunit beta 9)
- KMT5A (lysine methyltransferase 5A)
- DIO2 (iodothyronine deiodinase 2)
- NRP1 (neuropilin 1)
- ADCK2 (aarF domain containing kinase 2)
- BAIAP2L2 (BAR/IMD domain containing adaptor protein 2 like 2)
- POU6F1 (POU class 6 homeobox 1)
- MRAS (muscle RAS oncogene homolog)
- SLC26A8 (solute carrier family 26 member 8)
- STAT5A (signal transducer and activator of transcription 5A)
- KBTBD11 (kelch repeat and BTB domain containing 11)
- ACOT2 (acyl-CoA thioesterase 2)
- TLL2 (tolloid like 2)
- DYNLT3 (dynein light chain Tctex-type 3)
- HEMK1 (HemK methyltransferase 1, mitochondrial release factors N(5)-glutamine)
- ZNF276 (zinc finger protein 276)
- SNCB (synuclein beta)
- TINF2 (TERF1 interacting nuclear factor 2)
- ZNF791 (zinc finger protein 791)
- FAM76B (family with sequence similarity 76 member B)
- BLVRA (biliverdin reductase A)
- OSBPL6 (oxysterol binding protein like 6)
- RAB40C (RAB40C, member RAS oncogene family)
- SLC25A38 (solute carrier family 25 member 38)
- COXFA4 (cytochrome c oxidase associated subunit FA4)
- DEMA1 (DPM1 ER membrane anchor 1)
- RHOBTB1 (Rho related BTB domain containing 1)
- COX6C (cytochrome c oxidase subunit 6C)
- IKBKB (inhibitor of nuclear factor kappa B kinase subunit beta)
- REXO2 (RNA exonuclease 2)
- FAM20A (FAM20A golgi associated secretory pathway pseudokinase)
- PINK1 (PTEN induced kinase 1)
- NHSL3 (NHS like 3)
- YIPF3 (Yip1 domain family member 3)
- ASAP3 (ArfGAP with SH3 domain, ankyrin repeat and PH domain 3)
- MED10 (mediator complex subunit 10)
- MTRF1L (mitochondrial translation release factor 1 like)
- ZNF709 (zinc finger protein 709)
- PLEKHO2 (pleckstrin homology domain containing O2)
- NLE1 (notchless homolog 1)
- KIF5A (kinesin family member 5A)
- OPTN (optineurin)
- NT5M (5',3'-nucleotidase, mitochondrial)
- MED21 (mediator complex subunit 21)
- SRRT (serrate, RNA effector molecule)
- EPB41L2 (erythrocyte membrane protein band 4.1 like 2)
- IWS1 (interacts with SUPT6H, CTD assembly factor 1)
- TRIM33 (tripartite motif containing 33)
- CAPZA1 (capping actin protein of muscle Z-line subunit alpha 1)
- SLC9A8 (solute carrier family 9 member A8)
- PTTG1 (PTTG1 regulator of sister chromatid separation, securin)
- CDC16 (cell division cycle 16)
- CENPM (centromere protein M)
- DAGLB (diacylglycerol lipase beta)
- PEX5 (peroxisomal biogenesis factor 5)
- GABRA3 (gamma-aminobutyric acid type A receptor subunit alpha3)
- TAB3 (TGF-beta activated kinase 1 (MAP3K7) binding protein 3)
- CLSPN (claspin)
- CCDC50 (coiled-coil domain containing 50)
- NARS2 (asparaginyl-tRNA synthetase 2, mitochondrial)
- COPS9 (COP9 signalosome subunit 9)
- NDC1 (NDC1 transmembrane nucleoporin)
- SPPL3 (signal peptide peptidase like 3)
- CRY1 (cryptochrome circadian regulator 1)
- NYNRIN (NYN domain and retroviral integrase containing)
- FAM219A (family with sequence similarity 219 member A)
- GNE (glucosamine (UDP-N-acetyl)-2-epimerase/N-acetylmannosamine kinase)
- ATP8B1 (ATPase phospholipid transporting 8B1)
- TPD52L1 (TPD52 like 1)
- RAD9A (RAD9 checkpoint clamp component A)
- SNAI3 (snail family transcriptional repressor 3)
- LRFN4 (leucine rich repeat and fibronectin type III domain containing 4)
- MPHOSPH8 (M-phase phosphoprotein 8)
- RIPK2 (receptor interacting serine/threonine kinase 2)
- PRKAR1B (protein kinase cAMP-dependent type I regulatory subunit beta)
- PDE3B (phosphodiesterase 3B)
- TMEM242 (transmembrane protein 242)
- LYRM1 (LYR motif containing 1)
- NRARP (NOTCH regulated ankyrin repeat protein)
- DOCK5 (dedicator of cytokinesis 5)
- PLPP3 (phospholipid phosphatase 3)
- GNAI1 (G protein subunit alpha i1)
- TMEM39A (transmembrane protein 39A)
- PLSCR1 (phospholipid scramblase 1)
- AZIN1 (antizyme inhibitor 1)
- PRKCSH (PRKCSH beta subunit of glucosidase II)
- ANAPC7 (anaphase promoting complex subunit 7)
- GUK1 (guanylate kinase 1)
- ELK4 (ETS transcription factor ELK4)
- LSR (lipolysis stimulated lipoprotein receptor)
- WDR33 (WD repeat domain 33)
- CLMP (CXADR like cell adhesion molecule)
- ASTN1 (astrotactin 1)
